Gene set: Crizotinib (hydrochloride)_CHP-212
Species: Homo sapiens
Database: Harmonizome dataset Tahoe Therapeutics Tahoe 100M Perturbation Atlas
Description: Crizotinib (hydrochloride) perturbation in CHP-212 cell line (Tahoe Therapeutics)
Set type: drug perturbation
Association: gene-drug perturbation associations by differential expression of gene following drug perturbation
Measurement: gene expression by RNA-seq

Increased expression (100):
- AKAP12 (A-kinase anchoring protein 12)
- ITPRID2 (ITPR interacting domain containing 2)
- VCL (vinculin)
- CRH (corticotropin releasing hormone)
- MYH9 (myosin heavy chain 9)
- PABPC1 (poly(A) binding protein cytoplasmic 1)
- FLNA (filamin A)
- FMN1 (formin 1)
- HSPA8 (heat shock protein family A (Hsp70) member 8)
- PSD3 (pleckstrin and Sec7 domain containing 3)
- GPC5 (glypican 5)
- LGR5 (leucine rich repeat containing G protein-coupled receptor 5)
- SPTBN1 (spectrin beta, non-erythrocytic 1)
- SEPTIN9 (septin 9)
- SLITRK6 (SLIT and NTRK like family member 6)
- VIM (vimentin)
- ZSWIM6 (zinc finger SWIM-type containing 6)
- ERRFI1 (ERBB receptor feedback inhibitor 1)
- VGF (VGF nerve growth factor inducible)
- HNRNPA1 (heterogeneous nuclear ribonucleoprotein A1)
- ACLY (ATP citrate lyase)
- COL6A1 (collagen type VI alpha 1 chain)
- RSL1D1 (ribosomal L1 domain containing 1)
- AFF4 (ALF transcription elongation factor 4)
- VEGFA (vascular endothelial growth factor A)
- PPP1R15A (protein phosphatase 1 regulatory subunit 15A)
- MAP1B (microtubule associated protein 1B)
- RPS4X (ribosomal protein S4 X-linked)
- NUMA1 (nuclear mitotic apparatus protein 1)
- ANGPT1 (angiopoietin 1)
- EGR1 (early growth response 1)
- AHR (aryl hydrocarbon receptor)
- HSP90AB1 (heat shock protein 90 alpha family class B member 1)
- XPR1 (xenotropic and polytropic retrovirus receptor 1)
- CDPF1 (cysteine rich DPF motif domain containing 1)
- CD55 (CD55 molecule (Cromer blood group))
- RPL19 (ribosomal protein L19)
- KLF6 (KLF transcription factor 6)
- RGS4 (regulator of G protein signaling 4)
- PRPF3 (pre-mRNA processing factor 3)
- ANK2 (ankyrin 2)
- NFE2L1 (NFE2 like bZIP transcription factor 1)
- NCOR2 (nuclear receptor corepressor 2)
- DYNC1H1 (dynein cytoplasmic 1 heavy chain 1)
- PTPN13 (protein tyrosine phosphatase non-receptor type 13)
- TOB1 (transducer of ERBB2, 1)
- SSBP3 (single stranded DNA binding protein 3)
- DBN1 (drebrin 1)
- HMBOX1 (homeobox containing 1)
- SLC2A13 (solute carrier family 2 member 13)
- JARID2 (jumonji and AT-rich interaction domain containing 2)
- RPL7 (ribosomal protein L7)
- TIMP3 (TIMP metallopeptidase inhibitor 3)
- SRP68 (signal recognition particle 68)
- TIMP2 (TIMP metallopeptidase inhibitor 2)
- SHC1 (SHC adaptor protein 1)
- MACF1 (microtubule actin crosslinking factor 1)
- NES (nestin)
- DKK2 (dickkopf Wnt signaling pathway inhibitor 2)
- RPL4 (ribosomal protein L4)
- ESYT2 (extended synaptotagmin 2)
- SNRNP200 (small nuclear ribonucleoprotein U5 subunit 200)
- DDX17 (DEAD-box helicase 17)
- ARRDC3 (arrestin domain containing 3)
- SLC7A5 (solute carrier family 7 member 5)
- SF3A1 (splicing factor 3a subunit 1)
- FHL2 (four and a half LIM domains 2)
- PRKAR1A (protein kinase cAMP-dependent type I regulatory subunit alpha)
- ZBTB41 (zinc finger and BTB domain containing 41)
- SPTAN1 (spectrin alpha, non-erythrocytic 1)
- KRT18 (keratin 18)
- DCUN1D5 (defective in cullin neddylation 1 domain containing 5)
- CDK19 (cyclin dependent kinase 19)
- ADAMTS1 (ADAM metallopeptidase with thrombospondin type 1 motif 1)
- MARCHF6 (membrane associated ring-CH-type finger 6)
- ACTN4 (actinin alpha 4)
- AFDN (afadin, adherens junction formation factor)
- RAD21 (RAD21 cohesin complex component)
- RGS2 (regulator of G protein signaling 2)
- PDE3A (phosphodiesterase 3A)
- ATRNL1 (attractin like 1)
- PLAT (plasminogen activator, tissue type)
- CTNND1 (catenin delta 1)
- EHD2 (EH domain containing 2)
- DDX3Y (DEAD-box helicase 3 Y-linked)
- PTGES3 (prostaglandin E synthase 3)
- SCG2 (secretogranin II)
- ATP1A4 (ATPase Na+/K+ transporting subunit alpha 4)
- SNAP25 (synaptosome associated protein 25)
- FAM168B (family with sequence similarity 168 member B)
- EPC2 (enhancer of polycomb 2)
- RNF145 (ring finger protein 145)
- HEY1 (hes related family bHLH transcription factor with YRPW motif 1)
- SLC6A6 (solute carrier family 6 member 6)
- TMF1 (TATA element modulatory factor 1)
- NUP98 (nucleoporin 98 and 96 precursor)
- IER2 (immediate early response 2)
- SPRED1 (sprouty related EVH1 domain containing 1)
- HOMER1 (homer scaffold protein 1)
- ZFC3H1 (zinc finger C3H1-type containing)

Decreased expression (100):
IGF2, DDX1, GAPDH, NRG1, NALF1, RBMS3, COL1A1, TOP2A, MEIS2, PRRC2C, CDH10, CENPF, CEMIP, REV3L, ZBTB20, PDIA3, P4HB, NDRG1, HSP90B1, LPIN1, MSI2, NFIB, LRFN5, RPS6, GOLGA4,
HELZ, NUCKS1, ACTG1, BCAS3, COL4A5, ANTXR1, B2M, FNDC3B, RPL35A, ZNF292, FN1, EXT1, TRIO, RPLP1, BPTF, GBE1, TPR, CD36, PTEN, P4HA1, RPL38, NCOA7, WDR45B, TMSB10, FBXO11,
ASPM, SMYD3, NAP1L1, ZNF638, NRP1, SMURF2, ZFAND3, POTEF, AKAP9, RPS27A, RBM39, MED13, USP34, NREP, RFX7, MED13L, SRPK2, SERPINE1, AHNAK, PCBP2, HNRNPC, EPAS1, ANKRD12, MAML2, RPTOR,
RPL34, ARID1B, RBM25, LMAN1, GLG1, HSP90AA1, CCDC88A, MEF2A, KPNB1, LUC7L3, ANKRD11, VMP1, RBPJ, NPAS2, N4BP2L2, SPARC, PLEKHA5, WSB1, BRWD1, CHD9, RPL37A, ATXN2, ANKHD1, TRIP12, HMGB2
